# BD-18-FM58_1uM

Organism: Homo sapiens
Source: Harmonizome dataset NIBR DRUG-seq U2OS MoA Box Gene Expression Profiles
Set type: drug perturbation
Association: gene-drug perturbation associations by differential expression of gene following drug perturbation
Measurement: gene expression by RNA-seq

Dose=1uM, Auy954, S1PR1 agonist;Lysophospholipid edg1 (S1P1) Receptor Agonists targeting S1PR1 (Novartis, 11259583)

Increased expression (12):
TIMM8B, NME1-NME2, MEA1, RPL28, EIF3H, UBC, MYL2, MCM4, RPS11, MRPL37, RPS15, NT5DC2

Decreased expression (1):
CLSTN1

Link: https://pubchem.ncbi.nlm.nih.gov/compound/11259583
